Set: Gabaa Enhancement Potentiates Radiation GSE159829 2
Species: Mus musculus
Database: Enrichr library RNAseq Automatic GEO Signatures Mouse
Study: GSE159829
Set type: genes differentially expressed between conditions of a GEO RNA-seq study

Up-regulated or higher (250):
Zfp575, App, Tpm1, Tmed10, Lamc1, Hpse, H2-T23, Mup18, Scpep1, Smchd1, Irgm1, Rtkn, Lgals3bp, Cmah, Gm3052, Ss18, Mup19, Ca6, Slc25a39, Eif2a, Lrrc58, Rbm3, Snw1, Gm10053, Sparcl1,
H2-Aa, Gpx1, Hsp90ab1, Prmt1, Upf1, E130308A19Rik, Vim, Rps13, Ptbp3, Abce1, Rere, Rpl31, CAAA01147332.1, Gm10177, Rrp1, Prdx6, Atn1, Gm15109, Ubxn6, Arhgef12, N4bp1, mt-Co3, Mki67, Ubqln1, Usp5,
Hnrnpul1, Eif6, Vps50, Kars1, Jak1, Arhgdib, Traf5, Nploc4, Ahnak, Eif3h, Rps27, Rtraf, Dynlt1c, Huwe1, Plod1, Mprip, Ywhag, Zfp106, Serinc3, Pax3, Fstl1, Xpnpep1, Copb1, Marcks, Plxnb2,
Pten, Dync1li1, Tulp3, Actr3, Amfr, Trf, Tnpo3, Tcf12, Npc2, Pdlim5, Mtmr2, Ubc, Miga1, Wiz, Gm14324, Zfp971, Serp1, Bcat1, Wbp11, Dnajc2, Kif5b, Cotl1, Nucleolin, Kctd12, Tspan3,
Ddx21, Mup10, Lipa, Stom, Emc3, Col4a2, Cul3, Clic4, Sqstm1, Morf4l2, Ssr1, Prpf38a, Pcolce, Flna, Hbb-bs, Mat2a, Cdc42bpb, Gars1, Brd2, Scd1, Smg1, Plxnb1, Hectd1, Pgd, Igfbp3,
Msi2, Bag6, Slc38a1, Gm15280, Gas7, Lyz2, Anxa4, Abl1, Vcp, Rpl24, Tgoln1, Lpl, Serinc1, Slbp, Nktr, Slc26a6, Clcn4, Skap2, Peds1, Gstp2, Gm8113, Parp12, Ide, Steep1, Hnrnpa0,
Apoe, Hspg2, Marchf6, Gm5641, Dnajc13, Tmed7, Renbp, Rsl1d1, Gm4149, Aplp2, Api5, Col1a1, Dek, Col3a1, Actn1, Rps7-ps3, Sparc, Zfp965, Pa2g4, Eif3d, Surf4, Hspa9, Polr3e, Mup7, Ctsz,
Gspt1, Sptbn1, Prim2, U2surp, Irf2bp2, Dmxl2, Tmsb4x, Pds5a, Srsf10, Supt5, Atp1b3, C1qa, Eif4a1, Pcbp1, Fus, Cnot7, Wdr1, Adam9, Plbd2, Gm21769, Ctsl, Sars1, Ash2l, Laptm5, Mtpn,
Eps15, Sf3b1, Ube2z, C1qb, Chpf, Rbms1, C1qc, Paip2b, Gm45038, Eif4g2, Bicd1, Tpm4, Scml2, Kirrel1, Copg1, Ybx3, Mup11, Cdc27, Hnrnpk, RP24-560O24.2, Acadl, Eif4h, Cst3, Cep170, Erbin,
Col1a2, Tmem87a, Eif5, Capza1, Itm2b, Rpl10a, Dnaja2, Crebbp, Etf1, Psap, Tgtp1, Mterf3, Zfp1003, U2af2, Arih1, Rfng, Grn, Srprb, Cxcl16, Tmem41b, Cadm1, Supt16, Rbfox2, Ctsd, Rpl28-ps2

Down-regulated or lower (250):
Aak1, Abcf1, Aco2, Ahcy, Ahsa1, Amd1, Amn1, Ankrd17, Ap1s3, Ap2b1, Ap2m1, Ap3m1, Hap1, Aph1c, Asxl2, Atf7ip, Atp6-ps, Atp6v0a1, Atp6v1d, Atrx, Baz1b, Bltp1, Bmpr2, Btf3l4, Cacul1,
Calm3, Caprin1, Cbl, Cbx6, Ccdc62, Ccni, Cd209c, Cdc37, Cdc42se2, Cdk1, Celf1, Cflar, Chchd2, Chtf8, Clasp1, Cmip, Cmpk1, Cmtm4, Cnih1, Cox7a2, Cox7b, Csnk2a1, Csrp1, Cux1, Cyb5b,
Cyp2j6, Dennd5a, Dhx15, Dnaja1, Dnajb14, Dnajc5, Dnm1l, Dock7, Dync1h1, Eif3l, Eif4e, Eif5a, Elmod2, Eogt, Erdr1x, Ermp1, Etfdh, Fem1b, Fgd4, Fkbp3, Fmo1, Foxk2, Frmd4a, Fubp1, G3bp1,
Gas2l3, Gcn1, Ghitm, Gm10108, Gm13464, Gm14418, Gm15427, GM15662, GM21962, Gm28437, Gm29216, Gm29666, Gm4631, Gmps, Gnb1, Gpx4, Grb2, Gsk3b, Gtf2i, Gtf3c1, H2az1, Hcfc1, Herc1, Higd1a, Hmgn1,
Hmgn2, Hnrnpa3, Immt, Itgav, Itpripl2, Kdm5a, Kif24, Lamp1, Lars2, Lbh, Lgals1, Lima1, Lmtk2, Lrp6, Map1lc3b, Mapre1, Matr3, Maz, Mcm6, Megf8, Mical3, Mkln1, Mlec, Mrpl15, Mrpl48,
mt-Nd4, Myo5a, Myo7a, Nap1l1, Ncor1, Nedd4, Nf1, Nfat5, Noc3l, Nono, Nop58, Npepps, Nrp2, Nup50, Nup98, Nus1, Nutf2-ps1, Odc1, Patj, Pcnp, Pde4dip, Pdia6, Phb1, Phf3, Phgdh,
Pigt, Plxnc1, Pole4, Ppia, Prdm11, Prkn, Prpf8, Prrc2a, Psma3, Psma4, Psmb3, Psmc1, Psmd7, Psme4, Ptges3, Ptms, Ptpn11, Pum2, Purb, Rab3gap1, Racgap1, Raly, Ran, Rap2b, Rcc2,
Rhoa, Rpl10a-ps1, Rpl14, Rpl15, Rpl18, Rpl19, Rpl35, Rpl36, Rpl41, Rpn1, Rps12-ps3, Rps13-ps2, Rps23, Rtn4, Scaf11, Scn8a, Sdhc, Serf2, Sgip1, Slc4a8, Smarcc1, Smg7, Snrpb, Snu13, Sos2,
Sox11, Srek1, Srgap2, Srpra, Srsf1, Srsf11, Srsf7, Ssrp1, St3gal6, Strbp, Stxbp5, Suclg2, Sumo1, Tcea1, Tcf25, Tdg, Thrap3, Timm17a, Tm7sf3, Tmem38b, Tmsb10, Tnks2, Tomm20, Tomm40, Trpc4ap,
Trpm1, Trpm2, Tsc22d4, Ttc3, U2af1, Ube2b, Ube2d3, Ube2h, Ube2s, Ubr4, Unc5c, Usp1, Vapb, Vasp, Vma21, Washc4, Wdfy1, Zan, Zbtb20, Zdhhc21, Zfp488, Zfp638, Zfp91, Zfp968, Zmynd8
